Organism: Homo sapiens
Source: Enrichr library LINCS L1000 Chem Pert
Set type: genes differentially expressed after treatment with a drug or compound
Resource: https://clue.io/

Up-regulated or higher (105):
ADI1 AFF1 AGR2 AKR1C1 AKR1C2 ALCAM AOC1 APLP2 ARID4B ATP6V1D ATP9A AZGP1 BAG3 BAZ2B BECN1 BEX1 BPIFA1 BRD8 BSG CALCOCO1 CASP7 CBLB CCDC28A CCNG1 CCNG2
CDC25B CDH1 CDK19 CEACAM5 CEACAM6 CLDN3 CRYAB CST1 CTSV DAPK1 DAZAP2 ERBB2 ERBB3 FAM13A FOXO4 GABARAPL1 GLRX GPX3 GSN H2AC6 HECA HLA-E HMG20B HMGB3 HOOK2
HOXC6 HSD17B11 HSPA1A HSPA8 HSPB1 HSPH1 KLHL24 LBH LXN MAGED1 MAGED2 MAOA MAP1LC3B MS4A3 MYO6 NCK2 NEAT1 NPC2 NUCB2 NUPR1 OBSL1 PBXIP1 PDZK1IP1 PIK3IP1 POLR1D
RAB17 RARRES1 RB1CC1 RGS1 RHOBTB3 SC5D SDCBP SELENBP1 SELENOP SERINC5 SGK1 SLC2A3 SLC34A2 SOX4 STAT6 STXBP1 SYNE2 TARP TFF3 TFPI TMEM59 TNFSF10 TNNT1 TOX3 TPP1
TSC22D3 TXNIP UCP2 WDTC1 ZNF91

Down-regulated or lower (80):
- MYC (MYC proto-oncogene, bHLH transcription factor)
- EMP1 (epithelial membrane protein 1)
- MCM6 (minichromosome maintenance complex component 6)
- PPAT (phosphoribosyl pyrophosphate amidotransferase)
- RIOX2 (ribosomal oxygenase 2)
- DDX21 (DExD-box helicase 21)
- PHLDA1 (pleckstrin homology like domain family A member 1)
- WDR43 (WD repeat domain 43)
- RPP40 (ribonuclease P/MRP subunit p40)
- DUSP6 (dual specificity phosphatase 6)
- CSRP1 (cysteine and glycine rich protein 1)
- AREG (amphiregulin)
- TYMS (thymidylate synthetase)
- KCNMA1 (potassium calcium-activated channel subfamily M alpha 1)
- TRAP1 (TNF receptor associated protein 1)
- AK4 (adenylate kinase 4)
- FOSL1 (FOS like 1, AP-1 transcription factor subunit)
- RGS5 (regulator of G protein signaling 5)
- KLF4 (KLF transcription factor 4)
- CD200 (CD200 molecule)
- FRZB (frizzled related protein)
- NOC3L (NOC3 like DNA replication regulator)
- PPRC1 (PPARG related coactivator 1)
- F12 (coagulation factor XII)
- PCNA (proliferating cell nuclear antigen)
- FOSB (FosB proto-oncogene, AP-1 transcription factor subunit)
- MRPL3 (mitochondrial ribosomal protein L3)
- ALOX5 (arachidonate 5-lipoxygenase)
- SFN (stratifin)
- GINS1 (GINS complex subunit 1)
- CTNNAL1 (catenin alpha like 1)
- PUS7 (pseudouridine synthase 7)
- ADGRE5 (adhesion G protein-coupled receptor E5)
- PRR7 (proline rich 7, synaptic)
- RTN1 (reticulon 1)
- DTL (denticleless E3 ubiquitin protein ligase adapter)
- ESR1 (estrogen receptor 1)
- EZH2 (enhancer of zeste 2 polycomb repressive complex 2 subunit)
- TLR4 (toll like receptor 4)
- ADO (2-aminoethanethiol dioxygenase)
- NOLC1 (nucleolar and coiled-body phosphoprotein 1)
- EDNRA (endothelin receptor type A)
- EREG (epiregulin)
- MYLK (myosin light chain kinase)
- TMEM158 (transmembrane protein 158)
- CTPS1 (CTP synthase 1)
- TRIB3 (tribbles pseudokinase 3)
- TIPARP (TCDD inducible poly(ADP-ribose) polymerase)
- NXT1 (nuclear transport factor 2 like export factor 1)
- CDCA4 (cell division cycle associated 4)
- ELOVL6 (ELOVL fatty acid elongase 6)
- PAICS (phosphoribosylaminoimidazole carboxylase and phosphoribosylaminoimidazolesuccinocarboxamide synthase)
- TSPAN4 (tetraspanin 4)
- CDC25A (cell division cycle 25A)
- NPM3 (nucleophosmin/nucleoplasmin 3)
- DUSP7 (dual specificity phosphatase 7)
- TFRC (transferrin receptor)
- ATG3 (autophagy related 3)
- PNP (purine nucleoside phosphorylase)
- SRM (spermidine synthase)
- NES (nestin)
- CD320 (CD320 molecule)
- IER3 (immediate early response 3)
- CCNF (cyclin F)
- ID1 (inhibitor of DNA binding 1)
- S100A7 (S100 calcium binding protein A7)
- TMEM109 (transmembrane protein 109)
- LTF (lactotransferrin)
- NIBAN1 (niban apoptosis regulator 1)
- FAM216A (family with sequence similarity 216 member A)
- PLEKHM1 (pleckstrin homology and RUN domain containing M1)
- NOP16 (NOP16 nucleolar protein)
- PTGS2 (prostaglandin-endoperoxide synthase 2)
- MRPL12 (mitochondrial ribosomal protein L12)
- PLN (phospholamban)
- VCAM1 (vascular cell adhesion molecule 1)
- MYOF (myoferlin)
- RAB20 (RAB20, member RAS oncogene family)
- POLE2 (DNA polymerase epsilon 2, accessory subunit)
- FABP5 (fatty acid binding protein 5)

Set: LJP006 HT29 24H-geldanamycin-10
